Organism: Homo sapiens
Source: Harmonizome dataset LINCS L1000 CMAP Chemical Perturbation Consensus Signatures
Set type: small molecule perturbation
Association: gene-small molecule associations by differential expression of gene following small molecule perturbation
Measurement: gene expression by L1000 assay

Increased expression (75):
- KIT (KIT proto-oncogene, receptor tyrosine kinase)
- GADD45B (growth arrest and DNA damage inducible beta)
- KYAT1 (kynurenine aminotransferase 1)
- NR4A1 (nuclear receptor subfamily 4 group A member 1)
- GSTM2 (glutathione S-transferase mu 2)
- LINC03124 (long independently transcribed non-coding RNA 3124)
- GSTM1 (glutathione S-transferase mu 1)
- SIK1 (salt inducible kinase 1)
- CST8 (cystatin 8)
- SMAD9 (SMAD family member 9)
- TFDP3 (transcription factor Dp family member 3)
- SSR4 (signal sequence receptor subunit 4)
- EGR1 (early growth response 1)
- CPS1 (carbamoyl-phosphate synthase 1)
- TAPT1 (transmembrane anterior posterior transformation 1)
- ARID3B (AT-rich interaction domain 3B)
- PIK3C2A (phosphatidylinositol-4-phosphate 3-kinase catalytic subunit type 2 alpha)
- HRH3 (histamine receptor H3)
- LIMD2 (LIM domain containing 2)
- TSC22D1 (TSC22 domain family member 1)
- NKX2-1 (NK2 homeobox 1)
- CNPY3 (canopy FGF signaling regulator 3)
- LHX3 (LIM homeobox 3)
- MN1 (MN1 proto-oncogene, transcriptional regulator)
- IDH3G (isocitrate dehydrogenase (NAD(+)) 3 non-catalytic subunit gamma)
- FOXN3-AS2 (FOXN3 antisense RNA 2)
- CD55 (CD55 molecule (Cromer blood group))
- DSCAM (DS cell adhesion molecule)
- CAMKMT (calmodulin-lysine N-methyltransferase)
- MARCO (macrophage receptor with collagenous structure)
- PDE11A (phosphodiesterase 11A)
- SSX3 (SSX family member 3)
- OR51E2 (olfactory receptor family 51 subfamily E member 2)
- TMPRSS6 (transmembrane serine protease 6)
- MINDY2 (MINDY lysine 48 deubiquitinase 2)
- FOXF1 (forkhead box F1)
- LRRC36 (leucine rich repeat containing 36)
- GREB1L (GREB1 like retinoic acid receptor coactivator)
- FOSB (FosB proto-oncogene, AP-1 transcription factor subunit)
- ODAM (odontogenic, ameloblast associated)
- HROB (homologous recombination factor with OB-fold)
- ATF3 (activating transcription factor 3)
- ARID3A (AT-rich interaction domain 3A)
- A4GALT (alpha 1,4-galactosyltransferase (P1PK blood group))
- C22orf31 (chromosome 22 open reading frame 31)
- HSD17B4 (hydroxysteroid 17-beta dehydrogenase 4)
- CRYGA (crystallin gamma A)
- TAAR5 (trace amine associated receptor 5)
- APPBP2 (amyloid beta precursor protein binding protein 2)
- WNT10B (Wnt family member 10B)
- ADAM23 (ADAM metallopeptidase domain 23)
- CHD2 (chromodomain helicase DNA binding protein 2)
- ARID4B (AT-rich interaction domain 4B)
- ADAM20 (ADAM metallopeptidase domain 20)
- GABPB1 (GA binding protein transcription factor subunit beta 1)
- ASCL3 (achaete-scute family bHLH transcription factor 3)
- GPR52 (G protein-coupled receptor 52)
- FNDC3A (fibronectin type III domain containing 3A)
- BCAP31 (B cell receptor associated protein 31)
- KRT33B (keratin 33B)
- TCIM (transcriptional and immune response regulator)
- EPCAM (epithelial cell adhesion molecule)
- FOXRED2 (FAD dependent oxidoreductase domain containing 2)
- DNMBP (dynamin binding protein)
- DNAH6 (dynein axonemal heavy chain 6)
- CELP (carboxyl ester lipase pseudogene)
- ANOS1 (anosmin 1)
- PGC (progastricsin)
- RCVRN (recoverin)
- CEACAM21 (CEA cell adhesion molecule 21)
- EIF3J (eukaryotic translation initiation factor 3 subunit J)
- SUCLA2 (succinate-CoA ligase ADP-forming subunit beta)
- ATP9A (ATPase phospholipid transporting 9A)
- TSG101 (tumor susceptibility 101)
- FAM124B (family with sequence similarity 124 member B)

Decreased expression (74):
- CCL15 (C-C motif chemokine ligand 15)
- LOC202181
- COG7 (component of oligomeric golgi complex 7)
- ACAT2 (acetyl-CoA acetyltransferase 2)
- MRPS16 (mitochondrial ribosomal protein S16)
- NCK2 (NCK adaptor protein 2)
- CDC20 (cell division cycle 20)
- BIRC2 (baculoviral IAP repeat containing 2)
- ENPEP (glutamyl aminopeptidase)
- SMG1 (SMG1 nonsense mediated mRNA decay associated PI3K related kinase)
- ZNF136 (zinc finger protein 136)
- DNAJC9 (DnaJ heat shock protein family (Hsp40) member C9)
- ANKRD36 (ankyrin repeat domain 36)
- ZNF22 (zinc finger protein 22)
- EMX2 (empty spiracles homeobox 2)
- ZNF44 (zinc finger protein 44)
- RASA2 (RAS p21 protein activator 2)
- CLEC2D (C-type lectin domain family 2 member D)
- CD28 (CD28 molecule)
- CCR6 (C-C motif chemokine receptor 6)
- ZNF23 (zinc finger protein 23)
- ESR2 (estrogen receptor 2)
- CEP295 (centrosomal protein 295)
- TOPORS (TOP1 binding arginine/serine rich protein, E3 ubiquitin ligase)
- ESF1 (ESF1 nucleolar pre-rRNA processing protein)
- GRK3 (G protein-coupled receptor kinase 3)
- CERS6 (ceramide synthase 6)
- IFIT2 (interferon induced protein with tetratricopeptide repeats 2)
- SCAF4 (SR-related CTD associated factor 4)
- ATG16L1 (autophagy related 16 like 1)
- POU2F1 (POU class 2 homeobox 1)
- CSPP1 (centrosome and spindle pole associated protein 1)
- RBM12B (RNA binding motif protein 12B)
- RBBP8 (RB binding protein 8, endonuclease)
- ABCC3 (ATP binding cassette subfamily C member 3)
- TM7SF3 (transmembrane 7 superfamily member 3)
- ACTN1 (actinin alpha 1)
- MACROH2A2 (macroH2A.2 histone)
- CDC7 (cell division cycle 7)
- CTSG (cathepsin G)
- FAM110B (family with sequence similarity 110 member B)
- IL26 (interleukin 26)
- VCAM1 (vascular cell adhesion molecule 1)
- MAP3K13 (mitogen-activated protein kinase kinase kinase 13)
- RNF19A (ring finger protein 19A, RBR E3 ubiquitin protein ligase)
- CCDC15 (coiled-coil domain containing 15)
- GRB7 (growth factor receptor bound protein 7)
- ZNF135 (zinc finger protein 135)
- EXO5 (exonuclease 5)
- CST7 (cystatin F)
- CASP2 (caspase 2)
- INAVA (innate immunity activator)
- BIRC3 (baculoviral IAP repeat containing 3)
- SLF2 (SMC5/6 complex localization factor 2)
- PIK3CA (phosphatidylinositol-4,5-bisphosphate 3-kinase catalytic subunit alpha)
- PIK3CG (phosphatidylinositol-4,5-bisphosphate 3-kinase catalytic subunit gamma)
- PRIM1 (DNA primase subunit 1)
- RNF125 (ring finger protein 125)
- BFAR (bifunctional apoptosis regulator)
- PARP2 (poly(ADP-ribose) polymerase 2)
- TSPAN15 (tetraspanin 15)
- FAABTP (fatty acid amide binding transmembrane protein)
- WT1 (WT1 transcription factor)
- PIP4K2B (phosphatidylinositol-5-phosphate 4-kinase type 2 beta)
- CMKLR2 (chemerin chemokine-like receptor 2)
- PRTN3 (proteinase 3)
- GMEB1 (glucocorticoid modulatory element binding protein 1)
- SNORA21 (small nucleolar RNA, H/ACA box 21)
- SYNE1 (spectrin repeat containing nuclear envelope protein 1)
- NAA15 (N-alpha-acetyltransferase 15, NatA auxiliary subunit)
- P2RY10 (P2Y receptor family member 10)
- CCDC88A (coiled-coil and HOOK domain protein 88A)
- SLC22A6 (solute carrier family 22 member 6)
- DENND2B (DENN domain containing 2B)

Gene set: BRD-K76294510
